Gene set: LTA4H
Species: Homo sapiens
Database: Enrichr library LINCS L1000 CRISPR KO Consensus Sigs
Set type: genes differentially expressed after knockdown, knockout, mutation or overexpression of the named gene
Resource: https://maayanlab.cloud/sigcom-lincs/#/Download

Up-regulated or higher (249):
SCGB2A1, HADH, KAZN, ENC1, CDK1, ISYNA1, EPHX1, MAD2L1, SUCLG1, CCL19, LTF, S100P, CDH11, ITGAE, CD320, LGR4, SUB1, CST7, MAP7, S100A7, TNFRSF25, IGFBP4, TMED7, DHDDS, SERPINE2,
COPS4, WWTR1, TNNT1, DHCR7, FOXC1, LRRC15, MPZL2, IL7R, KIF20A, RPA3, TENM4, VCAM1, YKT6, CEBPA, ACAT2, SORL1, CXCL9, ITGBL1, CHIC2, ADK, ASPN, GLO1, COMP, P2RX5, PDLIM3,
TIMP3, TRMT5, FADS2, HMGCR, FGFR3, DBF4, TMT1A, FST, SCGB1D2, PRKAR2B, MPC2, ALDH4A1, HTRA1, GINS2, LGR5, EPHA4, SETD6, HMGN2, EPCAM, GLB1L2, MGAM, S100A2, CALD1, TIPRL, AKR7A2,
FASN, PRG2, IPO13, PURA, S100A9, CCNE1, GBA3, TSPAN12, SMYD3, S100A8, EREG, CDKN1B, NUSAP1, MSMO1, PEG3, BCL11A, VDAC3, PAXIP1, GZMK, RASGRP2, TIMM9, FBXO3, HS2ST1, DEFA4, IGLL1,
SOCS2, SIX2, OPN3, ME1, NINJ2, TACSTD2, CD22, CLDN4, CTSG, TDP2, FAM3C, C7, STAR, GSTM3, CXCR4, VAV3, MRS2, TARP, DLGAP5, COMMD8, ANKRD27, HLA-DQB1, DDAH1, LBR, PCP4,
SFN, BPI, DNASE1L3, COLEC11, FAM162A, CNR1, HOMER3, HOPX, DHFR, CR2, CD48, BNIP3, PDGFRA, HAL, RP2, TARDBP, KRT23, BANK1, CPVL, NR2F1, RPA2, TMEM106C, MS4A1, CLIC3, UBR7,
SC5D, MIOS, FERMT2, RAD23B, ACAD8, SDHAF3, PRR7, ANKRD49, CLC, COL4A3, NCAPD3, BIRC5, LYN, ALDH3A2, HDC, HERPUD1, CPA3, CCNB2, LOXL1, TPSB2, ZBTB18, DNAAF5, CTNND1, CCDC85B, GGH,
SLC3A1, PAK1IP1, CCL21, CD19, HMGN4, THAP12, IMPA2, RXRA, CCNE2, RBM8A, ALG8, SLC37A4, NXT1, CGA, CD58, CEACAM8, ELN, SMARCD3, MMP9, COG2, AIMP1, COG7, SIVA1, ADAM9, NOTCH3,
CDC7, ANXA6, GALNT11, MGP, COX16, MCM6, NBPF10, KLHL23, ASCL1, TPSAB1, HDAC2, ANK2, ARG1, DDHD2, PARM1, GHR, C4BPA, NXN, RAD51AP1, MPO, CENPU, EEF1E1, NR2F2, CXCL12, PTK7,
IGFBP5, BBOX1, NYNRIN, ASRGL1, CLU, LCN2, TKTL1, MRPL48, AAMDC, TMEM126B, PTTG1, AKR7A3, CD69, RNASE2, TIMM22, GNPAT, COMMD10, SLC2A4RG, NPC2, SPARCL1, SLC26A2, CRISP3, EIF4G1, GINS1

Down-regulated or lower (247):
ACKR3, ACTG2, ADAM10, ADGRE5, ADM, AGPS, AKAP12, ALDH1A1, ANO1, AOPEP, APOLD1, ARHGEF3, ASNS, ASS1, ATF3, ATF4, ATP6AP2, ATP6V0E2, BAG3, BCAP31, BCL3, BEX1, BHLHE40, BIK, BMP2,
BTG2, BTG3, CA2, CCN2, CCND1, CD14, CD55, CD93, CDH19, CDKN1A, CEBPB, CELF2, CH25H, CHAC1, CHMP4A, CHPT1, CHST11, CLEC2B, COL15A1, COL4A2, COL9A3, CRYAB, CSF1R, CTSL, CXCL1,
CXCL2, CXCL5, CXCL8, CYP4B1, DDIT4, DDX3X, DNAJB2, DYNC1LI2, ECM1, EGFL6, EGR1, EGR2, EGR3, EIF2S3, ELF1, ELMO1, EMP1, ENO2, ENTPD4, EPB41L3, ETS2, FA2H, FABP4, FGF13, FN1,
FOSB, FOSL2, GAB2, GADD45A, GLA, GNAS, GNPTAB, GOLGB1, GPRC5A, GPRC5B, GRN, GSN, GSTP1, HMOX1, HNRNPA1, HOXB7, HSPA1A, HSPA2, HSPA6, HSPB1, HSPB8, HSPH1, ID1, ID2, ID3,
IER5, IFI6, IFIT1, IFIT3, IGFBP6, IL1RN, IL32, IL6, IL6ST, INHBE, INPP4B, INSR, IRF9, IRS1, IRS2, ISG15, ISG20, ITGA3, ITGA6, ITPKB, JMJD6, JUNB, KCNJ2, KLF9, KLK11,
KRT14, LAMP3, LGALS3BP, LMCD1, LRRFIP1, LSM8, MAFB, MBNL2, MCL1, MIA, MMP1, MMP3, MT1M, MT1X, MTUS1, MX1, MX2, MYOF, MYRF, NBEA, NCOR2, NFKBIA, NID1, NPC1, NR4A1,
NR4A2, NRIP1, NT5E, OAS2, OAS3, ODAM, OLFML2A, OXA1L, PCBD1, PCBP2, PCDH9, PDK4, PFDN2, PFKFB3, PFKL, PFKP, PHLDA1, PIGP, PIP, PLEKHB1, PLK1, PLK2, PLP1, PLXND1, PMAIP1,
PMP22, POLD4, PPP1R15A, PRDX1, PRKCA, PRSS23, PSMB8, PTPRE, QPCT, RAPGEF2, RBKS, RELB, RFC5, RGCC, RREB1, SASH1, SAT1, SECISBP2L, SERPINA1, SERPINA3, SERPINB9, SERTAD2, SH3BGRL3, SH3BP4, SIGMAR1,
SIK1, SIRPA, SLC2A1, SLC2A10, SLC7A11, SMAD2, SNAP25, SOX10, SPRED2, SQSTM1, STAP2, STC1, STOM, STX16, SYBU, SYNM, SYT1, TAC1, TAP1, TBC1D8, TBX3, TCIM, TENT5A, TFF1, TFPI2,
TGFBI, TGM2, TIMP2, TIPARP, TM9SF3, TNFRSF10B, TNFRSF21, TNS3, TPM2, TRIM58, TUBB2B, TWIST1, TXLNA, UBE3B, VWF, WDR45, WSB2, XPO7, ZC3HAV1, ZCCHC2, ZFAND5, ZMAT3
